Gene list: CRCGN016_MCF10A.TP53.M_24H:M16
Species: Homo sapiens
Database: Harmonizome dataset Carcinogenome Chemical Perturbation Carcinogenicity Signatures
Description: chlorphenamine 99.8 um perturbation at 24 h in MCF10A.TP53.M (Carcinogenome)
Set type: small molecule perturbation
Association: gene-small molecule perturbation associations by differential expression of gene following small molecule perturbation
Measurement: gene expression by L1000 assay

Increased expression (11):
CTNNAL1 DENND2D TBX2 HMOX1 INPP4B ABHD4 TBPL1 STAP2 HSD17B11 ALDOC BZW2

Decreased expression (5):
- KIF14 (kinesin family member 14)
- NUSAP1 (nucleolar and spindle associated protein 1)
- DYNLT3 (dynein light chain Tctex-type 3)
- TNIP1 (TNFAIP3 interacting protein 1)
- BLCAP (BLCAP apoptosis inducing factor)
